Set: CA7
Species: Homo sapiens
Database: Harmonizome dataset LINCS L1000 CMAP CRISPR Knockout Consensus Signatures
Description: carbonic anhydrase 7 (NCBI Entrez Gene Database, 766)
Link: https://ncbi.nlm.nih.gov/gene/766
Set type: gene perturbation
Association: gene-gene associations by differential expression of gene A following perturbation of gene B
Measurement: gene expression by L1000 assay

Increased expression (250):
CHAC1, DNAJA3, SSBP2, PITX3, SERPINB2, CRISP3, LCN2, PDZK1IP1, CITED2, TIMM22, PLK2, S100A12, FCN1, TNFSF10, LTF, CA12, S100A9, BCL2A1, CTSD, SNCA, PPP1R15A, TNFSF4, PNMA2, ZNF91, RGS4,
COG7, VNN1, WT1, PRUNE2, GABRP, NOX4, DDIT3, OXTR, NIBAN1, NPY, HSPB1, PLBD1, STK38, SCN3A, HTRA1, HBD, RRAGD, BAMBI, PLIN2, PHACTR1, PPBP, UCHL1, PRG2, MS4A3, CRYAB,
TMEM158, MCTP1, RIPOR2, RNASE2, RNF167, IGLL1, CD69, RGS20, DENND2B, COCH, FBXO11, FOS, VLDLR, CEACAM8, CYP1B1, BEX4, ALOX5, MMP8, PEG10, ALDH8A1, SMURF2, ARMCX1, ATP2B4, S100A7, APOBEC3A,
ECM1, SELL, MVP, ARG1, ACSS3, PXDN, GYPC, GPX1, CYBB, TNFRSF12A, KL, RASGRP1, CAPN3, SOX10, SOD2, ARID4A, BBOX1, RPS4Y1, FGFR1, DAPK1, ADM, LILRA2, NFE2, TPD52L1, IGFBP1,
HOMER3, HDAC9, CLGN, PADI2, CORO2B, S100A8, CDH2, EIF2AK3, MSRB1, MLPH, KCNK12, ICAM2, PRKAR2B, FTH1, GPSM3, IKBKE, HACD1, LRRC8D, CLDN10, BLVRB, MPO, GSDME, KRT7, TSPO, CHI3L2,
CHIC2, HLA-DQA1, AAMDC, PTK2B, RRS1, HSPA2, CTH, EIF5, KCNS3, MYB, LSP1, TFPI2, CRYM, GLDC, LYPD1, ATP6V0E1, FHIT, CSRP3, RIOK3, AAGAB, GPR88, ITGAM, TRAPPC6A, BTF3P11, AK4,
ALOX5AP, NRIP3, H2BC5, SRPX2, KLK5, CYP17A1, LYRM4, FPR1, AKAP12, GLS, CD48, NPIPB3, CHI3L1, UBE2L6, CTSG, MT1G, SERPINB10, MYH10, SCGB2A1, SIX3, EREG, POLR2L, MAL, SORT1, BPI,
MMP7, OGFRL1, NDRG4, BAX, SLCO4C1, ALDH2, ACTN1, CTSA, MYO5A, CLEC2D, SERPINE2, AZU1, TMEM147, CRCT1, THBS2, RAB5IF, GALNT1, PENK, ZFAND5, LY96, PIK3C3, ARPP21, GALNT14, HS2ST1, CD59,
RHOB, IKZF1, PADI4, RRAGA, HTR2B, SIX2, PECR, TMED9, LZTS3, MT1HL1, PF4, KRT23, MT1H, ARHGAP26, MICB, RORA, ERP29, PYGB, CALM3, HEXB, MAP1A, SLC22A3, IFIT3, VTCN1, SAMSN1,
DUSP1, EMX2, SERPINB8, ITGA4, RNASE3, DCT, NDUFA3, APOBEC3G, KLF2, ZMAT3, COL9A2, RAB3B, SALL1, RSL1D1, CALB1, ERAP2, PRKCQ, CDH6, STAC, YARS1, CYB561, RALYL, PVR, TSPOAP1, ARL4C

Decreased expression (250):
ADIRF, RGS5, ENPP2, SPARCL1, APOLD1, MYH11, RGCC, CXCL14, FGFR3, SPRED2, SELENOP, ID1, CPE, VWF, PRDX2, CD93, TFF3, MAP7, COL15A1, PBK, TCF4, TGFBI, EGLN3, CCND1, SEPTIN10,
HOXC6, ASPH, CCL19, MPZL2, OLFM1, GREM1, FABP4, AGR2, SDC2, SPINK1, ZNF395, TIMM17B, CD209, SLC20A1, AKR1C3, PLA2G2A, AKR1C1, TBL1XR1, GPX2, CCL21, LIMCH1, APLP2, ETS2, AREG, AKR1C2,
PPARG, SERPINB5, FOXF1, RAMP3, CFD, S100A10, ACKR1, CPT1A, ADO, COL14A1, PLPP1, TMEM176B, MAOA, CDH5, CHN1, MTUS1, SEMA6A, C1QB, PALLD, TMEM204, FXYD6, GNAS, C1QA, SCD, PCDH17,
PLAT, TP63, TSPAN13, PLK1, RIN2, FGFR2, SLCO4A1, MATN2, TFF1, SKP2, XPO7, CDS1, STC1, RAPGEF5, NCAPD3, DPYSL3, MMP3, A2M, CFH, CBX1, MMP12, DOCK9, ARHGEF40, MAB21L2, OLFM4,
GOLGA8A, NLGN4X, KRT17, SPARC, CALD1, ITIH5, SERPINF1, S100A2, COPS7A, APOD, INSR, SYNM, CTSZ, CLDN5, SHTN1, MYO1D, RAB20, FLT1, SLC26A3, SETBP1, CD99, TNS1, DES, SLIT2, GSTT1,
SLC39A6, MECOM, PCOLCE, ADGRF5, REG1B, FUBP1, ITGA6, SH3BP4, ANO1, ODC1, VPS28, GOLIM4, MET, NEMP1, HMGB3, LPAR1, PLVAP, CASP2, ANKMY2, SFN, PAN2, COL3A1, FBLN1, KRT20, UGT2B15,
DPT, PHF10, CLCA1, THBD, ASAP1, CA2, KCTD9, TXN, NFIB, CCNF, MCAM, LANCL1, PLN, PDCD4, MFHAS1, GPA33, FUCA1, MCF2L, UGT2B17, TRIM29, IGF1, HIC2, HSPB8, FRZB, ACOT7,
MYO1B, ST14, CCL18, AGPAT5, SIK1, LGALS4, AOC3, AQP1, EIF4G1, CAV2, INHBB, EXPH5, CLIC2, UFL1, TPBG, EDNRA, UCP2, PIK3C2B, ADGRL4, LPXN, PER2, DDHD2, EGR2, TARDBP, DLAT,
STK17A, TIMP3, TGFB3, CYP2B6, FZD10, ZNF532, TMEM243, MAF, LRP4, AQP3, TPD52, C4BPA, ADAM28, TMSB15A, EMP2, SLC29A1, PDGFD, SASH1, GRB14, LAMA5, COL6A2, GPC3, IRS1, TBC1D9, HMGB1,
TWSG1, SHLD2, SEPTIN8, ADCY3, REG1A, LSM5, HDAC1, HSD17B4, KRT5, TOB1, TNS3, ACSL5, LAMB3, CCL13, KMT2A, DAXX, CD40, CEBPA, FAM13A, NTRK2, ISLR, ACAT1, NELL2, BHLHE41, PPP3CA
